# TUFT1

Organism: Homo sapiens
Source: CM4AI KOLF21J CRISPRi Gene Perturbation Atlas, Harmonizome

Up-regulated genes (186):
ABCA9, ACOX2, ACR, ADAM2, ADAM29, AGAP5, AKNAD1, AKR7A3, ARHGEF12, ARMCX5-GPRASP2, ARSF, ASB15, ASIC4, ATP6V0E1, AWAT2, BAZ2B, BCL2A1, BEST3, BEX1, BIN2, C19orf44, C1GALT1C1L, C1orf232, CALHM3, CARD18,
CASQ1, CCER2, CCL5, CCN3, CD177, CD69, CDH22, CFP, CHRFAM7A, CHRNB3, CIB3, CIMIP7, CLCNKA, CLDN9, CLEC4G, CLEC9A, COPZ1, CORO6, COX7B2, CRIPTO, CYB561D1, CYP11A1, CYP3A43, CYP4B1, DAO,
DBX2, DNAAF19, DNAJC22, ECHDC3, EPHA10, ERLIN1, ERP27, ERVV-1, ETFB, EXOC3L1, FBXO39, FGF16, FSD2, FYB2, GABRA6, GAGE10, GJA3, GLYCTK, GMFG, GP1BB, GPD1, GPR162, GRIN3B, GZMA, HES3,
HGD, HGF, HIGD2B, HLA-G, HORMAD2, HPGDS, HSPB2, HTR3E, IFIT1B, IL23A, IL33, INCA1, ISM2, ITK, KCNJ8, KISS1, KLHL41, KLK3, KRT17, LBHD1, LIPK, LOC124901449, LOC124906892, LRRC38, LST1,
MEIKIN, MEPCE, MEPE, MINAR2, MMP3, MS4A13, MS4A4A, MS4A4E, MYO16, MYT1L, NANOS2, NCCRP1, NPB, NPIPB7, NR5A1, NT5DC4, OPALIN, OR1R1, OSR2, PADI1, PATE2, PCDHA7, PCDHGA12, PCDHGB1, PGLYRP2,
PGM5, PIGZ, PLG, PNLDC1, PODXL, POTEE, POTEF, PSMA8, PTGS1, RIIAD1, RNF39, RPA4, SAA1, SAA2, SAA4, SCNN1D, SDR42E2, SERP2, SERPINB3, SLC31A2, SLC35D3, SLC35G6, SLC52A1, SLC7A4, SLITRK1,
SLX1A, SMIM22, SPAG8, SPATA4, SPDYE6, SPMIP11, SRBD1, STAU2, STX1B, TAFA3, TAS2R41, TBX21, TBX3, TMEM126B, TMEM209, TMEM238L, TMEM45B, TMEM86B, TMPRSS5, TNFSF13, TRARG1, TSPOAP1, UCP2, URAD, VEPH1,
VWA5B2, WNT16, WNT7A, WT1, XCR1, XKR3, ZCCHC12, ZNF329, ZNF831, ZNF98, ZNRF4
